BRD-K50140147_NVP-TAE684_A375_24_h_3.33_um
Homo sapiens, Harmonizome dataset LINCS L1000 CMAP Signatures of Differentially Expressed Genes for Small Molecules

Set type: small molecule perturbation
Association: gene-small molecule associations by differential expression of gene following small molecule perturbation
Measurement: gene expression by L1000 assay

Increased expression (127):
- 1060P11.3
- AHNAK2 (AHNAK nucleoprotein 2)
- AKR1C3 (aldo-keto reductase family 1 member C3)
- ANKRD10 (ankyrin repeat domain 10)
- ANXA4 (annexin A4)
- AOX1 (aldehyde oxidase 1)
- APOD (apolipoprotein D)
- ARMCX1 (armadillo repeat containing X-linked 1)
- ASS1 (argininosuccinate synthase 1)
- ATF3 (activating transcription factor 3)
- BCL6 (BCL6 transcription repressor)
- BEX4 (brain expressed X-linked 4)
- BTG1 (BTG anti-proliferation factor 1)
- C1RL (complement C1r subcomponent like)
- C3 (complement C3)
- CAMLG (calcium modulating ligand)
- CBLB (Cbl proto-oncogene B)
- CCN3 (cellular communication network factor 3)
- CCPG1 (cell cycle progression 1)
- CDKN1A (cyclin dependent kinase inhibitor 1A)
- CEBPB (CCAAT enhancer binding protein beta)
- CES2 (carboxylesterase 2)
- CFB (complement factor B)
- CPQ (carboxypeptidase Q)
- CRYAB (crystallin alpha B)
- CTSK (cathepsin K)
- CYP51A1 (cytochrome P450 family 51 subfamily A member 1)
- DDB2 (damage specific DNA binding protein 2)
- DYRK3 (dual specificity tyrosine phosphorylation regulated kinase 3)
- EFNA1 (ephrin A1)
- EPS8L2 (EPS8 signaling adaptor L2)
- ERCC5 (ERCC excision repair 5, endonuclease)
- FADS1 (fatty acid desaturase 1)
- FAS (Fas cell surface death receptor)
- FDXR (ferredoxin reductase)
- FOXO4 (forkhead box O4)
- GAS6 (growth arrest specific 6)
- GCNT3 (glucosaminyl (N-acetyl) transferase 3, mucin type)
- GDF15 (growth differentiation factor 15)
- GOLGA8B (golgin A8 family member B)
- GPNMB (glycoprotein nmb)
- GPRASP1 (G protein-coupled receptor associated sorting protein 1)
- GREM1 (gremlin 1, DAN family BMP antagonist)
- GSN (gelsolin)
- H2AC6 (H2A clustered histone 6)
- H2BC12 (H2B clustered histone 12)
- H2BC12L (H2B clustered histone 12 like)
- H2BC5 (H2B clustered histone 5)
- HERC6 (HECT and RLD domain containing E3 ubiquitin protein ligase family member 6)
- HLA-E (major histocompatibility complex, class I, E)
- HLA-F (major histocompatibility complex, class I, F)
- HMGCR (3-hydroxy-3-methylglutaryl-CoA reductase)
- HMGCS1 (3-hydroxy-3-methylglutaryl-CoA synthase 1)
- IER5 (immediate early response 5)
- IFI6 (interferon alpha inducible protein 6)
- INSIG1 (insulin induced gene 1)
- IRS2 (insulin receptor substrate 2)
- ISG15 (ISG15 ubiquitin like modifier)
- ISG20 (interferon stimulated exonuclease gene 20)
- ITGA7 (integrin subunit alpha 7)
- JUND (JunD proto-oncogene, AP-1 transcription factor subunit)
- KIZ (kizuna centrosomal protein)
- KLF5 (KLF transcription factor 5)
- KLHL24 (kelch like family member 24)
- KRT23 (keratin 23)
- KYNU (kynureninase)
- LDLR (low density lipoprotein receptor)
- LITAF (lipopolysaccharide induced TNF factor)
- LXN (latexin)
- MAF (MAF bZIP transcription factor)
- MAN1A1 (mannosidase alpha class 1A member 1)
- MEIS1 (Meis homeobox 1)
- MINDY1 (MINDY lysine 48 deubiquitinase 1)
- MTSS1 (MTSS I-BAR domain containing 1)
- MVP (major vault protein)
- MXD4 (MAX dimerization protein 4)
- MXI1 (MAX interactor 1, dimerization protein)
- NEAT1 (nuclear paraspeckle assembly transcript 1)
- NEU1 (neuraminidase 1)
- NR4A2 (nuclear receptor subfamily 4 group A member 2)
- NR4A3 (nuclear receptor subfamily 4 group A member 3)
- NRCAM (neuronal cell adhesion molecule)
- NUPR1 (nuclear protein 1, transcriptional regulator)
- OPTN (optineurin)
- ORAI3 (ORAI calcium release-activated calcium modulator 3)
- OSR2 (odd-skipped related transciption factor 2)
- PBXIP1 (PBX homeobox interacting protein 1)
- PDCD4 (programmed cell death 4)
- PIK3IP1 (phosphoinositide-3-kinase interacting protein 1)
- PLA2G4C (phospholipase A2 group IVC)
- PLCB4 (phospholipase C beta 4)
- PNRC1 (proline rich nuclear receptor coactivator 1)
- PROM1 (prominin 1)
- PRUNE2 (prune homolog 2 with BCH domain)
- PYCARD (PYD and CARD domain containing)
- QPCT (glutaminyl-peptide cyclotransferase)
- RAB29 (RAB29, member RAS oncogene family)
- RABAC1 (Rab acceptor 1)
- RPS27L (ribosomal protein S27 like)
- RSRP1 (arginine and serine rich protein 1)
- SCD (stearoyl-CoA desaturase)
- SERPINF1 (serpin family F member 1)
- SIDT2 (SID1 transmembrane family member 2)
- SLC67A1 (solute carrier family 67 member 1)
- SLC6A8 (solute carrier family 6 member 8)
- SOD2 (superoxide dismutase 2)
- SPATA20 (spermatogenesis associated 20)
- SPON2 (spondin 2)
- SQLE (squalene epoxidase)
- SQSTM1 (sequestosome 1)
- SSPN (sarcospan)
- SULT1A1 (sulfotransferase family 1A member 1)
- SYBU (syntabulin)
- TMT1A (thiol methyltransferase 1A)
- TOB1 (transducer of ERBB2, 1)
- TP53I3 (tumor protein p53 inducible protein 3)
- TPP1 (tripeptidyl peptidase 1)
- TRIM22 (tripartite motif containing 22)
- TRPS1 (transcriptional repressor GATA binding 1)
- TSC22D3 (TSC22 domain family member 3)
- VAT1 (vesicle amine transport 1)
- VPS13C (vacuolar protein sorting 13 homolog C)
- WDTC1 (WD and tetratricopeptide repeats 1)
- WIPI1 (WD repeat domain, phosphoinositide interacting 1)
- YPEL5 (yippee like 5)
- ZFP36L2 (ZFP36 like 2 zinc finger CCCH-type)
- ZMAT3 (zinc finger matrin-type 3)

Decreased expression (162):
ACOT7, ALDH1A3, ANP32E, APOBEC3B, ARHGDIB, ASF1B, ASPM, ATAD2, AURKA, AURKB, AUTS2, BIRC5, BLM, BRCA1, BUB1, BUB1B, CACYBP, CBFB, CCNA2, CCND1, CCNE2, CCNF, CDC25A, CDC45, CDC6,
CDC7, CDCA3, CDCA4, CDK1, CDKN3, CENPA, CENPF, CENPM, CENPN, CENPU, CEP55, CHEK2, CIT, CKS1B, COL1A2, COL3A1, COL4A1, COL4A2, COL6A1, COL6A2, COL6A3, CSE1L, DBF4, DCK, DHFR,
DLGAP5, DSCC1, DTL, DUSP6, ECT2, ENPP2, EXO1, EXOSC9, EZH2, F3, FABP5, FANCI, FEN1, FOSL1, FOXM1, GINS1, GINS2, GTSE1, HBB, HES1, HJURP, HMGA2, HMGB2, HNRNPD, IER2,
IGFBP3, KIF11, KIF14, KIF15, KIF18B, KIF20A, KIF23, KIF4A, LMNB1, LMNB2, MAD2L1, MCAM, MCM10, MCM2, MCM3, MCM4, MCM5, MCM6, MCM7, MELK, MKI67, MLLT11, MMP1, MMP9, MYBL2,
MYO10, NAV3, NCAPD3, NCAPG, NCAPG2, NCAPH, NEIL3, NEK2, NUSAP1, ODC1, ORC6, PAICS, PBK, PCLAF, PFAS, PHLDA1, PIMREG, PLK4, POLA1, POLE2, PRC1, PRIM1, RACGAP1, RAD51, RAD51AP1,
RAD54B, RANBP1, RFC2, RFC3, RFC4, RFC5, RGS2, RNASEH2A, RRM2, SEPHS1, SHCBP1, SKP2, SLC20A1, SMC2, SMC4, SPC25, SRSF3, STMN1, SUV39H1, TACC3, TACSTD2, TIPIN, TK1, TMPO, TMSB15A,
TOP2A, TPM4, TPX2, TRIP13, TSPAN13, TTK, TYMS, UBE2C, VRK1, YKT6, ZNF22, ZWINT
